Set: LJP005 BT20 3H-pelitinib-10
Species: Homo sapiens
Database: Enrichr library LINCS L1000 Chem Pert
Set type: genes differentially expressed after treatment with a drug or compound
Resource: https://clue.io/

Up-regulated or higher (27):
ANK3 CBS CDH11 DDAH1 DDX17 ENPP2 ESR1 FGFR2 GJA1 HMOX1 HSPA1A KCNJ2 LOC100505650 MAPKAPK5 MEIS1 NNMT PDGFRA PHIP PLIN2 PTCH1 PTGDS SCGB1D2 SCGB2A1 SELENOP SERPINA1
SLC26A2 TMT1A

Down-regulated or lower (20):
- DUSP4 (dual specificity phosphatase 4)
- ACTN1 (actinin alpha 1)
- CDC25A (cell division cycle 25A)
- PCOLCE2 (procollagen C-endopeptidase enhancer 2)
- CRYBG1 (crystallin beta-gamma domain containing 1)
- SERPINE2 (serpin family E member 2)
- ALDH3A1 (aldehyde dehydrogenase 3 family member A1)
- CEMIP2 (cell migration inducing hyaluronidase 2)
- AREG (amphiregulin)
- DUSP5 (dual specificity phosphatase 5)
- IER3 (immediate early response 3)
- CD34 (CD34 molecule)
- CDKN1A (cyclin dependent kinase inhibitor 1A)
- PHLDA1 (pleckstrin homology like domain family A member 1)
- SULF1 (sulfatase 1)
- CYP1B1 (cytochrome P450 family 1 subfamily B member 1)
- HES1 (hes family bHLH transcription factor 1)
- MYC (MYC proto-oncogene, bHLH transcription factor)
- HBEGF (heparin binding EGF like growth factor)
- ADI1 (acireductone dioxygenase 1)
